Organism: Homo sapiens
Source: Enrichr library RNAseq Automatic GEO Signatures Human
Set type: genes differentially expressed between conditions of a GEO RNA-seq study

Up-regulated or higher (250):
BTN3A2, COL11A1, AP2A2, LRRC75A, POU2F2, CYCS, NAIP, RGS10, TOMM22, SOX4, POSTN, TMEM161A, NME1, RPL6, DSP, MTHFD1, MTRNR2L4, RPL17, CMKLR1, RPL23A, PCLAF, NDUFS6, ANAPC11, ATAD3C, PDGFA,
RPS17, HLA-DQA1, RMND5B, RAB12, TUBB, PCBP2, RPL22, DNASE1, PHLDA3, WDR36, ITPR2, F13A1, LPAR4, CCDC152, RPS18, GPM6B, CCNB1, CERKL, CHCHD7, GCC1, RPS10, NUTF2, MEF2C, GSPT1, RPL36,
QPRT, PRICKLE4, PHB1, MCM4, MTRNR2L12, MAFF, RPL31, AIF1, CPA4, C1orf35, BUB3, AP1B1, RPS27A, DDX21, RPS8, ADAP2, NEFL, SERBP1, MRC1, RPL34, FN1, ENSA, DAB2, UBE2G2, RPL4,
COL1A2, CCL13, RPL38, FUCA1, AKAP8, RPL26, MXD3, C5orf63, UQCRB, SIX1, RAP2B, ZNF687, MT-ND4L, PARP1, NCAPG, EIF3K, CAV1, RNASE1, COL1A1, NUCKS1, COL6A3, MME, SNRPD3, MS4A6A, CD93,
EIF3CL, RPL10, EIF3J, PRKDC, UBE2S, RPL18A, MT-ND5, ITM2B, FGF23, CPT1A, NRDE2, HLA-DRA, MT-ND6, PRMT1, MCM10, CENPF, RPS26, ABT1, EMC3-AS1, SCRG1, LPAR6, GTF2IP4, RPSA, NUCLEOLIN, TTF2,
ZBED3, DAZAP1, RPS28, RPL35A, RPS14, RAN, RPL21, RPL36A, DZIP1, IGF1, RPL13A, MT-CO1, GATM, IDH2, RPL32, TNFSF13B, MT-ND4, TOP2A, HLA-DRB3, RPL17-C18orf32, SPARC, NR2F2, KLLN, MTRNR2L8, H1-2,
TYMS, MT-ND2, NASP, TUBA1B, SF3A3, ZNF302, RPLP1, ATP1B1, KCNJ2, RP11-331G2.6, CD36, TCP1, RPL37, RPS23, DKC1, KCNMB4, RPS21, SLC25A6, GMFB, HSPA5, COLEC12, SNRPD1, SINHCAFP3, CELF2, RPL3,
POLR2E, RPS24, COL3A1, CCT5, RPL27A, NCALD, WWP1, MT-ATP8, IL18BP, HMGA2, NFIA, OGG1, SLC4A1, UQCR10, ATP5MJ, PMAIP1, RPL13, MRPS30, PTPRZ1, TNPO3, ASRGL1, TTC3, TMEM192, ZNF3, MT-CYB,
RPS19, EIF5B, FCGR1A, TIMM13, JMJD8, NPM1, TLR7, TBC1D7, HLA-DPA1, NDUFA2, RANBP1, PEBP1, GPM6A, CLEC5A, RPS4X, CBX3, RP11-603J24.9, CYFIP1, RPL41, SFXN4, PLS3, HOXA9, P2RX5-TAX1BP3, RPS6, HMGB1P5,
AC010970.2, DST, RB1, BRD2, RPL23, BIRC5, SLC9A9, CD302, STMN1, KHSRP, MFHAS1, RPL37A, NT5DC2, RPS15A, RPS3, HDDC2, RPL7, UQCRQ, MDH2, PTMA, NME7, PHACTR1, NTMT1, RABL6, SMIM7

Down-regulated or lower (250):
OTUD1, CTSS, RIPK2, SIPA1L1, ACSL4, GNS, RASGRP1, SNX10, ETS2, FTH1, CHMP5, C1S, GCLM, TSPAN3, BCL2A1, F11R, CCL5, LYZ, ARSG, LCP1, S100A8, WNT5A, MTF1, CD48, TMEM158,
KYNU, CD14, CXCL5, MT2A, PNPLA8, DPYSL3, RHOQ, IL7R, CEBPB, ARL6IP1, DSE, SLC43A2, NSF, AQP9, PDE4B, LYN, MMP7, AK3, DDX5, GPR137B, CXCL3, PTPN12, APLP2, ANXA1, COXFA4L3,
ADAMDEC1, ELL2, ANKRD1, S100A11, PTGER4, GM2A, SRGN, ITGB1, TGM2, AZIN1, RILPL2, CPD, CCL4L2, HCK, SPPL2A, RASSF5, FKBP15, RNF13, CTSH, HIF1A, SLC11A1, FSTL1, MXD1, YWHAG, HLA-B,
BTG1, ERO1A, SOD2, PIK3AP1, TNFAIP6, ADM, MAFB, MRNIP, FABP5, CCL4, CEBPD, CTSB, PSAP, GBE1, RNF144B, OAZ2, BEST1, NAMPT, GBP1, IFI6, GLUL, PHLDA1, PLAUR, EIF4G2, CEMIP,
ASAH1, CD86, UBD, UBE2D1, IL1B, RCAN1, SLAMF7, RAB1A, SLC25A37, PGK1, NCOA4, CHI3L1, ACSL1, CD82, FSD1L, PIM2, MYL12A, H1-0, SAT1, G0S2, RAP1B, ACTG1, OAS1, CYP1B1, WARS1,
MARCKS, CCL2, SDCBP, SPINT2, RTN4, AKR1B1, TLR8, BIRC3, FCER1G, TLNRD1, CCDC71L, B2M, LMCD1, NR3C1, TXN, IER5, VNN2, PFKFB3, IVNS1ABP, NFKBIA, GCH1, CCL3, DMXL2, EIF1B, LPL,
FBXO32, TNFAIP3, PSMA6, RAB7A, CCL7, NAMPTP1, NBPF19, CD44, CHIT1, PNRC1, ADAM10, ATP13A3, MRPS6, SPP1, KMO, VCAN, TFRC, CD63, SLC16A10, NNMT, GLRX, CREG1, CPM, FOSL2, SIRPA,
NUS1, LDHA, BCL6, SLC39A8, CXCL8, GPRIN3, CA12, TBC1D9, FTL, SDC2, FAM20A, CTSL, CXCL6, IRS2, WTAP, GASK1B, CXCL16, PLSCR1, IL10RA, IFI30, PCBP1, PRKAR1A, CHST2, RHOBTB3, CLEC4E,
SERINC1, LIMK2, VMA22, SERPINB1, GK, FNDC3B, OLR1, ACSL3, LITAF, PTPRC, ABCA1, LILRB2, STOM, TNFRSF1B, CD83, CSTB, GRIP2, CREM, NPTN, CXCL1, AK4, THBS1, PTGS2, SLA, NDN,
S100A6, MCL1, IL1A, YWHAZ, METTL9, SAMSN1, PPP1CB, MCTP1, MTHFD2, ATP6V1H, SLC31A1, N4BP1, TIMP1, FAM107B, CYRIA, TGFBI, VIM, CD9, CYBB, ZFAND5, CH25H, SLC5A3, ANXA5, MS4A7, PDCD6IP

Gene set: Plcg2 Divergent Microglial Trem2-Dependent GSE144120 3
Study: GSE144120
